LJP005 A375 24H-nilotinib-10
Homo sapiens, Enrichr library LINCS L1000 Chem Pert

Set type: genes differentially expressed after treatment with a drug or compound
Resource: https://clue.io/

Up-regulated or higher (111):
- ACKR3 (atypical chemokine receptor 3)
- ARMCX3 (armadillo repeat containing X-linked 3)
- ASNS (asparagine synthetase (glutamine-hydrolyzing))
- ASS1 (argininosuccinate synthase 1)
- ATF3 (activating transcription factor 3)
- ATP1B1 (ATPase Na+/K+ transporting subunit beta 1)
- BCL3 (BCL3 transcription coactivator)
- BIRC3 (baculoviral IAP repeat containing 3)
- C1R (complement C1r)
- C1S (complement C1s)
- C3 (complement C3)
- CCL2 (C-C motif chemokine ligand 2)
- CCL20 (C-C motif chemokine ligand 20)
- CCL4 (C-C motif chemokine ligand 4)
- CCL5 (C-C motif chemokine ligand 5)
- CCL8 (C-C motif chemokine ligand 8)
- CD14 (CD14 molecule)
- CD163 (CD163 molecule)
- CD83 (CD83 molecule)
- CDKN1A (cyclin dependent kinase inhibitor 1A)
- CEBPB (CCAAT enhancer binding protein beta)
- CEBPD (CCAAT enhancer binding protein delta)
- CEMIP (cell migration inducing hyaluronidase 1)
- CFB (complement factor B)
- CHAC1 (ChaC glutathione specific gamma-glutamylcyclotransferase 1)
- CHI3L1 (chitinase 3 like 1)
- COL9A2 (collagen type IX alpha 2 chain)
- CXCL1 (C-X-C motif chemokine ligand 1)
- CXCL10 (C-X-C motif chemokine ligand 10)
- CXCL2 (C-X-C motif chemokine ligand 2)
- CXCL3 (C-X-C motif chemokine ligand 3)
- CXCL5 (C-X-C motif chemokine ligand 5)
- CXCL6 (C-X-C motif chemokine ligand 6)
- CXCL8 (C-X-C motif chemokine ligand 8)
- DDB2 (damage specific DNA binding protein 2)
- DUSP10 (dual specificity phosphatase 10)
- EFNA1 (ephrin A1)
- EIF5A (eukaryotic translation initiation factor 5A)
- FCER1G (Fc epsilon receptor Ig)
- FCN1 (ficolin 1)
- FOSB (FosB proto-oncogene, AP-1 transcription factor subunit)
- FTH1 (ferritin heavy chain 1)
- GADD45A (growth arrest and DNA damage inducible alpha)
- GDF15 (growth differentiation factor 15)
- HLA-DPA1 (major histocompatibility complex, class II, DP alpha 1)
- HLA-DQA1 (major histocompatibility complex, class II, DQ alpha 1)
- HLA-DQB1 (major histocompatibility complex, class II, DQ beta 1)
- HLA-DRA (major histocompatibility complex, class II, DR alpha)
- HLA-DRB1 (major histocompatibility complex, class II, DR beta 1)
- HMOX1 (heme oxygenase 1)
- ICAM1 (intercellular adhesion molecule 1)
- IFI6 (interferon alpha inducible protein 6)
- IFITM1 (interferon induced transmembrane protein 1)
- IGKC (immunoglobulin kappa constant)
- IGL (immunoglobulin lambda locus)
- IKBKE (inhibitor of nuclear factor kappa B kinase subunit epsilon)
- IL1A (interleukin 1 alpha)
- IL1B (interleukin 1 beta)
- IL32 (interleukin 32)
- IL6 (interleukin 6)
- ISG15 (ISG15 ubiquitin like modifier)
- LITAF (lipopolysaccharide induced TNF factor)
- MAGEA3 (MAGE family member A3)
- MAGEA6 (MAGE family member A6)
- MME (membrane metalloendopeptidase)
- MMP12 (matrix metallopeptidase 12)
- MMP3 (matrix metallopeptidase 3)
- MPO (myeloperoxidase)
- NCF2 (neutrophil cytosolic factor 2)
- NFIL3 (nuclear factor, interleukin 3 regulated)
- NFKBIA (NFKB inhibitor alpha)
- NINJ1 (ninjurin 1)
- NNMT (nicotinamide N-methyltransferase)
- NUPR1 (nuclear protein 1, transcriptional regulator)
- PEG3 (paternally expressed 3)
- PID1 (phosphotyrosine interaction domain containing 1)
- PLAUR (plasminogen activator, urokinase receptor)
- PLCB4 (phospholipase C beta 4)
- PRUNE2 (prune homolog 2 with BCH domain)
- PTGS2 (prostaglandin-endoperoxide synthase 2)
- PTX3 (pentraxin 3)
- RELB (RELB proto-oncogene, NF-kB subunit)
- RPS27L (ribosomal protein S27 like)
- RRAD (RRAD, Ras related glycolysis inhibitor and calcium channel regulator)
- S100A8 (S100 calcium binding protein A8)
- SCGB1D2 (secretoglobin family 1D member 2)
- SCGB2A1 (secretoglobin family 2A member 1)
- SELE (selectin E)
- SERPINB2 (serpin family B member 2)
- SGK1 (serum/glucocorticoid regulated kinase 1)
- SLC2A6 (solute carrier family 2 member 6)
- SLC39A8 (solute carrier family 39 member 8)
- SLC7A11 (solute carrier family 7 member 11)
- SNCAIP (synuclein alpha interacting protein)
- SOD2 (superoxide dismutase 2)
- SQSTM1 (sequestosome 1)
- TCIM (transcriptional and immune response regulator)
- TFF3 (trefoil factor 3)
- TFPI2 (tissue factor pathway inhibitor 2)
- TGFBI (transforming growth factor beta induced)
- THBS1 (thrombospondin 1)
- TLE4 (TLE family member 4, transcriptional corepressor)
- TNFAIP2 (TNF alpha induced protein 2)
- TNFAIP3 (TNF alpha induced protein 3)
- TNFRSF10B (TNF receptor superfamily member 10b)
- TNFSF10 (TNF superfamily member 10)
- TNIP1 (TNFAIP3 interacting protein 1)
- TRIM22 (tripartite motif containing 22)
- TYROBP (transmembrane immune signaling adaptor TYROBP)
- UGT2B17 (UDP glucuronosyltransferase family 2 member B17)
- ZC3H12A (zinc finger CCCH-type containing 12A)

Down-regulated or lower (39):
MALL STK17A AKAP7 DSP FHL1 POSTN DUSP6 RPS11 ADGRF5 ANXA3 PPARG MYBL1 DKK1 SPARC TLR4 CTSE SRPX SFN JPT1 SFTPB CLDN18 FZD7 MGP COL5A2 COL4A2
BEX1 CPVL TACSTD2 CLU MCUB NPY1R STX1A PKP1 SPTAN1 PRRX1 NELL2 CLIC3 KLK5 UAP1
